Set: GSE184902 3 V 0 ADIPONECTIN MOUSE
Species: Mus musculus
Database: Enrichr library RummaGEO DrugPerturbations 2025
Study: GSE184902
Set type: genes differentially expressed after treatment with a drug or compound
Resource: https://rummageo.com/

Up-regulated or higher (524):
Aak1, Acoxl, Acsl3, Acvr2a, Acvr2b, Adgrf3, Adgrl2, Adgrv1, Agfg1, Aggf1, Ago3, Agrn, Agtpbp1, Ahr, Akap11, Akap5, Alpk2, Amer2, Amn1, Ankrd12, Ankrd29, Ankrd6, Antxr2, Ap4e1, Appl1,
Aqp4, Arfgef3, Arhgap21, Arl6, Armcx1, Ash1l, Asxl3, Atad2b, Atg16l1, Atl1, Atosa, Atp2b1, Atp8a1, Atrx, Azin2, B3galt1, Baz2b, Bbs12, Bcl3, Bclaf1, Bdp1, Bltp1, Bmpr1b, Bpifb6, Brd8,
Brwd1, Btbd8, Btc, Btrc, Bub1b, C2cd5, Calca, Caprin2, Casp8ap2, Ccdc194, Ccdc39, Ccdc88a, Ccnl1, Ccno, Ccnt1, Ccp110, Cd47, Cdan1, Cdh2, Cdkl5, Cebpd, Cenpc1, Cep162, Cep170, Cep290,
Cep295, Cep350, Cep44, Cep97, Cerkl, Cfap210, Cfap69, Cfap97, Chd9, Chfr, Chl1, Clasp2, Clk1, Clk4, Clrn1, Cmtr2, Cnot10, Creb1, Crym, Cspp1, Csrnp2, Cstf2, Ctss, Cul3, Ahrr,
Cyrib, Dcaf17, Dclk1, Ddx1, Ddx19b, Ddx46, Dennd4a, Dgkd, Dhh, Dhx33, Dhx57, Dimt1, Dio2, Dis3, Dmd, Dmxl2, Dnmt3b, Dnttip2, Donson, Dop1a, Dusp11, Dzip3, E2f6, Edn2, Edrf1,
Eif4e3, Eml6, Epb41, Epc1, Epha7, Epm2aip1, Exoc1, Fam120c, Fam13b, Fam228b, Fbxl5, Fgf2, Fhad1, Fhip1b, Flrt3, Fmn1, Fnbp4, Fos, Fubp1, Fut9, Fzd3, Gadd45b, Gadl1, Galnt7, Gan,
Garem1, Gars1, Gls, Gna14, Gnl3l, Gpat3, Gpatch11, Gpm6b, Gpr155, Gprasp1, Gpt2, Greb1l, Gsap, Gucy1a1, Hdgfl3, Hectd2, Helb, Herc4, Hey2, Hif1a, Hinfp, Hltf, Hnrnpdl, Hnrnph1, Hook1,
Hook3, Ice1, Ice2, Ifrd1, Ift80, Ift81, Ift88, Ikbip, Ikzf5, Il1rap, Rif1, Ints10, Ints13, Ints6l, Ints7, Ipo5, Irs1, Itga4, Ivns1abp, Iws1, Jmjd1c, Jmjd4, Jrkl, Kbtbd8, Kcng4,
Kctd3, Kdm3a, Kdm7a, Kdr, Kif14, Kif15, Kif1b, Kif24, Kif3a, Kl, Klhl11, Klhl23, Klhl28, Klhl29, Kmt2a, Krit1, Ksr2, Ktn1, Lancl2, Lcorl, Lin7b, Lpcat2, Lrch2, Lrif1, Lrrc2,
Lsm14a, Lyst, Lztfl1, Malt1, Map3k1, Map4k4, Gckr, Map9, Mapk8, Marchf7, Mat2a, Matr3, Mbnl1, Mdn1, Med14, Med23, Memo1, Mga, Mier3, Mindy2, Mkrn2os, Mlf1, Mob3c, Mrps27, Mtf2,
Mthfd2, Mtmr6, Myb, Mycbp2, Mysm1, N4bp2, Naa35, Nadk2, Nae1, Nap1l1, Nap1l3, Napg, Nbea, Nlrc5, Nop58, Nr2c2, Nsun4, Nudt6, Nup155, Nup35, Nvl, Ogfrl1, Or52w1, Osbpl6, Osgepl1,
Oxr1, Pan3, Pard3, Parp2, Paxbp1, Pcdh9, Pcdhb14, Pcdhb15, Pcf11, Pcgf6, Pde3b, Pde6c, Pdp1, Pds5b, Pfkfb3, Pgap1, Pgap3, Phf20l1, Phka2, Pkia, Plcb4, Plekha1, Plod2, Plxna2, Pmepa1,
Pms1, Pnisr, Pnn, Pnrc1, Polb, Polr3a, Polr3k, Pot1a, Ppip5k2, Ppp3ca, Prag1, Prepl, Prex2, Prim1, Prpf18, Prpf39, Prpf4b, Prtg, Ptbp2, Ptpn2, Ptpn20, Ptpn4, Pwwp2a, Pxylp1, Qpct,
Qtrt2, R3hcc1l, Rab3gap2, Ralgapa1, Ralgps1, Ralgps2, Rapgef2, Rasa2, Rasal2, Rb1, Rbm17, Rbm25, Rbm33, Rbm41, Rbm45, Rbm5, Rbsn, Recql, Rev3l, Rftn2, Rfx2, Rictor, Rassf4, Riok3, Rlf,
Rmc1, Rnf144b, Rnf170, Rnf19a, Rnf6, Rnmt, Rnpc3, Rock2, Rpf1, Rpgr, Rragb, Rsrc2, Rtkn2, Rttn, Rufy2, Sacs, Sanbr, Sbspon, Scai, Scn7a, Sec22c, Sema5a, Senp7, Septin7, Serac1,
Sestd1, Setd4, Setdb2, Sfmbt1, Shoc2, Shprh, Shroom2, Sirt1, Skp2, Slc14a1, Slc16a7, Slc1a4, Slc25a37, Slc38a9, Slc39a10, Slc4a10, Slc60a1, Slc6a2, Slf2, Smarca1, Smc3, Smc5, Smchd1, Smg1, Snapc3,
Snrnp48, Snx25, Socs3, Socs5, Spag1, Spag9, Spryd7, Sptan1, Srsf6, Stat3, Strada, Stxbp5, Stxbp5l, Supt20, Sytl5, Taf1, Taf5, Tasor, Tasor2, Tatdn3, Tbc1d23, Tbce, Tbp, Tcaf1, Tcf7l2,
Tcp11l1, Tctn3, Tead3, Tecrl, Tet1, Tet2, Tex15, Tex26, Tex9, Thg1l, Thoc1, Thoc2, Tia1, Tial1, Tlcd3a, Tmem26, Tmod2, Tmpo, Tnfaip6, Tnip2, Tnks, Tnnt1, Tnnt2, Tnpo1, Tra2a,
Trappc8, Trim2, Trim44, Triml1, Trmt13, Trp53inp1, Trub1, Tsr1, Ttc13, Ttc14, Ttc39b, Tubgcp4, Tubgcp5, Uba6, Ubn2, Ubxn7, Ufl1, Uggt2, Uhrf2, Unc80, Usp24, Usp37, Usp48, Usp7, Utp20,
Vcpkmt, Vezt, Vps13c, Vps37a, Wdfy3, Wdhd1, Wdr5b, Wdr75, Wnk3, Wsb1, Xkr4, Xrn1, Ythdc1, Ythdc2, Zbtb37, Zc2hc1a, Zc3h13, Zcchc7, Zdhhc17, Zeb2, Zfat, Zfc3h1, Zfp280d, Zfp281, Zfp318,
Zfp329, Zfp354c, Zfp382, Zfp445, Zfp518b, Zfp521, Zfp641, Zfp654, Zfp711, Zfp770, Zfp800, Zfp879, Zfr, Zmym2, Zmym6, ZNF169, ZNF174, ZNF221, ZNF236, ZNF292, ZNF454, ZNF606, ZNF644, Zwint

Down-regulated or lower (1341):
Pgf, Pik3ip1, Higd2a, Caskin1, Igfbp7, Slc16a4, Ehd1, Npr1, Lnx2, Rab21, Dhrs3, Hsf4, Rab37, Agtrap, Eeig1, Slc5a5, Ucp2, Tmed10, Tead1, Chchd2, Abcd3, Crim1, Gpr143, Naa80, Mrps7,
Snx17, Cbr1, Mertk, Cops9, Btd, Aco1, Smad6, Sdhc, Slc12a4, St3gal4, Efcab14, Pebp4, Neurl2, Adipor2, Ube2m, Ctsd, Daam2, Plce1, Plxnb2, Pex6, Adgre5, Coxfa4, Rbp1, Slc19a2, Fech,
Mindy1, Cltb, App, Faap20, Bloc1s1, Ext2, Stra6, Calm3, Lamb1, Nfatc1, P3h4, Cnn2, Sox10, Ganab, Ctsk, Cdh3, Ergic3, Mmut, Pcolce, Id1, Slc7a10, Nog, Plin2, Vit, Epcip,
Gpx4, Tns3, Mapkapk2, Rtkn, Fuom, Tgfbr3, Slc16a8, Rsu1, Atp6v1e1, Pdgfrb, Fuca2, Rtn4rl1, Rab27a, Fras1, Efs, Tbc1d2, Nek6, Prxl2a, Tcfl5, Rgr, Pfdn5, Sec14l2, Me1, Slc4a2, Spire2,
Bri3, Slc22a17, Acss3, Atp5f1a, Mettl9, Abhd5, Dpp4, Pip4p2, Tprn, Cyc1, Itga9, Sil1, Banf1, Tom1, Chpt1, Entrep1, Acvrl1, Elovl5, Ppp1r3b, Plcg1, Palmd, Sord, Il11ra1, Thpo, Ildr2,
Cox7b, Tmem175, Ccnjl, Larp1, Sdhd, Arfgef2, Fkbp4, Ank, Sptlc2, Csad, SERHL2, Ptprj, Tm9sf2, Creld1, Stard8, Ndufb6, Mfap3l, Pttg1, Gpx1, Iqgap2, Slc3a2, Glrx5, Tspan9, Mpst, Clcn7,
B4galt1, Tmem268, Arf4, Igf2bp1, Trip6, Etfdh, Dmpk, Ptges2, Fzd7, Dusp18, Sptbn2, Os9, Ctsc, Nr2e1, Mtus1, Rela, Pakap, Sytl2, Vamp5, Selenop, Smpd2, Slc18a1, Slc41a2, Ggt1, Gimap4,
Fbxo10, Pnpla7, Agpat2, Nudt7, Tmed1, Chid1, Rapgef4, Grn, Coa3, Krt18, Pdk2, Acad8, Ndufa8, Krt8, Sdc4, Ankfn1, Tmem97, Pnpla2, Naga, Smim1, Tomm7, Atp6v1e2, Nfix, Itprid2, Gnpda1,
Fam13a, Pitpna, Surf4, Slc16a9, Suox, Spry4, Gsx2, Cox6b1, Enpp2, Lbh, Plbd2, Nadk, St6galnac2, Sqstm1, Ankrd40, Rbp4, Rgl1, Zrsr2, Slc39a14, Tacr1, Tdrp, Phldb2, Mrps23, Sgpl1, Sorl1,
Stox1, Aass, Slc38a10, Tmem276, Map6d1, Cdpf1, Npr2, Hyal1, Slc38a12, Pskh1, Mdfic, Sgms2, Src, Tollip, Pttg1ip, Ms4a18, Luzp1, Fcgrt, Ptpn14, Emc10, Zfand3, Slc25a39, Gstk1, Tpst1, Mapk1ip1l,
Lrrc52, Wls, Suclg2, Dad1, Etfb, Ano10, Tnfaip1, Pabir1, Myh7b, Tmem98, Ccdc125, Nfib, Tent5c, Pld1, Rbm38, Gys1, Tnfrsf1a, Lemd2, Mael, Fah, Bgn, Urod, Tuba1b, Cndp2, Cpa2,
Kdelr1, Pon3, Camk1, Chp2, Acat1, Mdh2, Metrn, Irs2, Pxmp2, Pmp22, Dct, Ube2l3, Smoc1, Olfml1, Wwc1, Mfsd2a, Pigz, Rab11fip1, Myo1d, Atox1, Gga2, Slc16a2, Folr1, Cacng1, Syt17, Gpnmb,
B2m, Kank2, Rdh10, Acacb, Gpr108, Lipa, Nploc4, Igfbp3, Ppdpf, Hsdl2, Fads2, Degs1, Taf10, Rai14, Rab7, Laptm4a, Flot2, Tmco4, Dlg3, Uqcc5, Bst2, Tes, Chi3l1, Atp5po, 4833439L19Rik,
Cdc14a, Wipi1, Jcad, Txnrd3, Ppp1r16a, Gpr19, Ccnd2, Smim7, Uap1l1, Creb3l2, Timp3, Scpep1, Cystm1, Amotl2, Sh3pxd2b, Mtch1, Psap, Ca14, Tmem64, Scube3, Arsg, Serpinc1, Pdgfa, Fkbp9, Nudt3, Aldh7a1,
St13, Bmp6, Wsb2, Sdf4, Cox6b2, Gm2a, Tor3a, Lasp1, Eif4a1, Bhlhe40, Nde1, Atraid, Pygm, Ccnd3, Ogdh, Col18a1, Galnt2, Kif1c, Gldc, Lim2, Cldn10, Gprc5b, Sh3d19, Irf2bp2, Tuba1c,
Itga7, Nacc2, Pcyox1, Kank1, Dbndd2, Sgk1, Flvcr2, Sardh, Ctsb, Tnfrsf19, Hadha, Rasgrp3, Sdc2, Nherf1, FTL, Dbi, Retsat, Pgghg, Cspg5, Rragd, Atp6v0b, Bcl2, Mr1, Acox1, Gtf2i,
Lman2, Thbd, Mmp11, Hmgcs2, Atp2b2, Mrps6, Maged1, Fermt2, Peds1, Sulf1, Notch4, Rps15, Clic6, Cdr2l, Smpd1, Tshr, Tnfrsf10b, Dpm3, Swap70, Capn6, Slc25a11, Rhoj, Dynll2, Rac1, Mdk,
Gramd4, Wdr91, Gpc1, Ndufb7, Slc20a2, Clmn, Zc2hc1c, Got2, Cox7a1, Pxmp4, Myrf, Evc2, Alad, Rrh, Acaa2, Tspan31, Cox4i1, Itpkb, Fam234a, Mims2, Endou, Gcdh, Stmp1, Clptm1l, Oaz1,
Limd1, Bsg, Tifa, Abhd2, Atp5mj, Matn3, Fth1, Efhd2, Cd151, Mcrip1, Slc16a1, Gtf2e1, Polr1a, Zfp691, Pip5k1b, Prr13, Itgb3, Clu, Bco2, Ube2z, Pccb, Rcc2, Sipa1l3, Ptpn13, Tmem88,
Cpt2, Adora2b, Dnajc16, Stim2, Atp6ap1, Aldh4a1, Ctsa, Slc6a9, Parm1, Pomgnt1, Tmbim6, Adh5, Igf2r, Nos1, Slc45a4, Gaa, Slc6a20b, Ptgds, Ermn, Mgp, Aifm1, Furin, Prrx1, Elovl1, Snx33,
Rpl7l1, Bphl, Lrp6, Mtap, Galm, Bckdha, Coq9, Mettl26, Zfp503, Sumf1, Ube2r2, Mgat1, Mogat1, Acta2, Swi5, Pcyt2, Iscu, Col9a3, Mtmr10, Pip4k2c, Smpdl3a, Irak2, Crtap, Magt1, B4galt4, Arhgef40,
Spry2, Csrp1, Psma1, Ctsl, St3gal6, Scarf1, Gnas, Rps27a, Pxn, Il12b, Itpr1, Sltm, Tbc1d1, Dab2ip, Padi2, Vgll4, Wdr83os, Hsd17b11, Ptgr3, Tpst2, Phyhd1, Frmpd4, TP53BP2, Lrp10, Col4a4,
Lrp1, Ttc7, Gata2, Copz2, Eif4g3, Hnf4a, Serf2, Fam114a1, Eci2, KIAA2012, Nenf, Lrat, Man2b1, Arl2, B3glct, Six5, Oaf, Nqo1, Itpripl2, Wdr86, Scgb3a2, Inppl1, Yap1, B3gnt2, Dhrs11,
Mapk6, Tmem147, Erf, Aldh9a1, Mrps21, Id2, Flna, Agbl2, Chd3, Cpxm2, Oaz2, Vasn, Gmpr, Igfbp5, Mpzl1, Man2a1, Asb16, Pcdhgc3, Thnsl2, Ide, Atf5, Slco1c1, Trim8, Tspan10, Mrps18a,
Rbm20, Bace2, Ramp2, Arhgef37, Gli2, Uqcrq, Basp1, Tmem108, Bmp2, H1f0, Map1lc3a, Polr2e, Kif16b, Slc25a30, Zbtb47, Smo, Smox, Cldn1, Slc22a8, Fmnl2, Tspo, Slc6a13, Aifm3, Grpel1, Slc25a10, Rilpl2,
Tlcd4, Snrpb, Slc48a1, Tln1, Ttc12, Tgfbr2, Hps4, Arhgef12, Rab36, Sft2d2, Naglu, Edf1, Aph1a, Rapsn, Ndufb9, Slc4a5, Ptprm, Scp2, Ctdsp2, Ctnnal1, Fam107a, Ptprf, Scamp4, Dusp6, Atp6v0c, Decr1,
Lrp2, Mief2, Tpra1, Piezo1, Ddt, Mtarc2, Igf2, Edn3, Mgst1, Atp6v1g1, Cox8a, Cyp39a1, Mcfd2, Cald1, Fnbp1, Gpr137, Psmb4, Notch2, Bmp4, Mroh1, Taldo1, Il17re, Fibp, Poldip2, Rab20,
Loxl4, Cntnap4, Cox6a1, Gosr2, Syngr2, S100a1, Cpq, Pltp, Galnt10, Spock1, Myo7a, Ccbe1, Map3k8, Glb1l, Sema4a, Prickle3, Nhsl3, Mt3, Abl1, Neurl1a, C1qbp, Tle5, Psmd3, Zfp36l1, Tmem86a,
Plin3, Polr2l, Slc19a1, Ccdc102a, Atp5f1b, Cers2, Mpv17l2, St6gal1, Tspan4, Gpc3, Spg21, Dhrs7c, Tenm4, Mroh7, Fez2, Arhgef5, Abcc1, Sntb1, Tgds, Cux1, Ttll12, Mgll, Rpn1, Timp2, Sdhb,
Tspan14, Lgi1, Tex2, Pank1, Rtl3, Gdf11, Pebp1, Idua, Uqcr11, Sod1, Ak2, Fmo4, Rhoc, Trim35, Dlk1, Cish, Zbed3, Tmem242, Calcoco1, Tcn2, Soat1, Zfp579, Kctd10, Dmwd, Lpin2,
Phgdh, Tmem72, Rab34, Jpt1, Mbd3, Rgl2, Sptbn1, Ankrd44, KIAA1217, Dkk2, Trim63, Slc25a15, Mthfr, Lrmda, Pced1b, Ndufs5, Glmp, Mvb12b, Tpcn1, Fgf1, Pdgfc, Pafah2, Zfp219, Wbp1l, Tspan11,
Slc1a1, Gclm, Mgmt, Uqcrc1, Susd1, Eif4g1, Mical1, Rab31, Wfikkn2, Trpv4, Rell1, Veph1, Pepd, Thbs4, Ccdc33, Ndufs6, Impa2, Tex264, Prdx1, Ociad2, Bdh2, Romo1, Ak5, Dlgap1, Tmed4,
Cipc, Cmtm6, Prkcq, Nr2f6, Prr5l, Alg14, Mfrp, Apod, Cyb5a, Scap, Lrrc58, Trabd2b, Otx2, Cped1, Osmr, Atp5mc1, Zfp865, Lamp1, Amdhd2, Igsf3, Npc2, Tom1l1, Slc27a1, Snn, Slc12a7,
Dnajc3, Slc36a2, Cdv3, Csf1r, Mitf, Acadvl, Egln2, Psen2, Oat, Lrp8, Synpo, Gpam, Aff3, Dnase2a, Aldh2, Btbd10, Orai3, Pim1, Cideb, Clybl, Cd164, Cd82, Kcnj13, Pdpn, Pde5a,
Adrm1, Zfp467, Cttn, Cs, Acsf2, Lalba, Gab2, Rnf19b, Inafm1, Trh, Cavin2, Rassf2, Amfr, Islr, Prodh, Rabac1, Dusp4, Atp5mf, Myrip, Pon2, Ldhb, Lsr, Aurkaip1, Appl2, Frrs1,
Dag1, Map3k5, Scara5, Ifnar2, Pdlim5, Atp1b1, Snta1, Abca2, RNASET2, Naa60, Gabarap, Litaf, Syde1, IFI27L2, Thbs1, Rnf181, Sqor, Homer3, Ltbp3, Chrd, Marveld1, Vat1l, Stim1, Selenow, Yif1a,
Baiap2l2, Ptpn9, Akr1a1, Sox18, Nid2, Yipf3, Uqcrh, Rhod, Trip10, Spata13, Tspan18, Ninj1, Acot11, Casp8, Nfe2l1, Abhd14b, Wtip, Trappc3, Sort1, Hlcs, Tsen34, Fgfrl1, Ltbr, Ttr, Slc25a51,
Nt5dc2, Echs1, Mmp28, Atp5mc3, Sfrp1, Cdk2, Rab3il1, Cdk2ap1, Sema3b, Pigt, Nfic, Smim14, Slc39a13, Clcn2, Slc25a13, Lratd2, Fads3, Nfs1, Osgin1, Polr2m, Ntn4, Fzd4, Lhfpl2, Them5, Tmem38a,
Rlbp1, Slc45a2, Slc9d1, Adipor1, Pkdcc, Gns, Ndufb10, Plxnb1, Arf3, Trappc6a, Ntrk2, Mansc1, Fbln5, Aplp2, Pmm1, Jmjd8, Hfe, Tmem51, Cstb, Svbp, Amotl1, H1f2, Rhoq, Ndufs7, Plvap,
Atp6v0e, Sgsh, Ndufs3, Mxd4, Cd63, Nisch, Rrbp1, Ccnd1, Slc31a1, Mif4gd, Mip, Parva, Ackr4, Pygl, Tmem256, Cyp27a1, Stt3b, Itpk1, Mras, Eva1a, Ndufa13, Msmo1, Akt2, Utrn, Pacsin3,
Fam81a, Gna12, Acad10, Fgfr1, Htr3a, Tmem259, Cobll1, Stat6, Glb1, Gab1, Nrp2, Srpra, Smarca4, Klhdc8b, Mpc1, Leprot, Wdr72, Megf8, Sorbs3, Zyx, Isca1, Bcar1, Ptbp1, Jph1, Frem1,
Etnk2, Rhobtb2, Apoe, Ndufa7, Hyal2, Aco2, Manbal, Mocos, Arhgef18, Tmc6, Acads, Cnn3, Pla2g7, Nnt, Cul7, Pard3b, Cdk4, Nherf2, Pdia3, Adhfe1, Gip, Ctdsp1, Renbp, Tm9sf1, Palld, Micall1,
Irak1, Clptm1, Rigi, Uqcrfs1, Fgfr2, Ech1, Cgn, Ephb4, Ginm1, Ostm1, Sirt2, Pitpnc1, Mob3b, Rsph9, Myl6, Mcee, Vgll2, Adi1, Kcnq4, Pld5, Snx9, Maml2, Crygn, Ezr, Tmem229b,
Dock5, Nsmce1, Rflnb, Loxl1, Bmp7, Abcc4, Lgals3bp, Col4a3, Rusf1, Stat5a, Ppp1r15a, Stx11, Fzd6, Adra2c, Cd81, Sbk2, Tor4a, Ak3, Nynrin, Lamc1, Heph, Tnfaip2, Cyth3, Gng5, Ctdspl,
Ppp5c, Ptgis, Lyplal1, Plekhg2, Tmem223, Ptgfrn, Tuft1, Nxn, Ndrg2, Ptpn23, Gpr146, Abca1, Gja1, Smco4, Msrb3, Rfk, Gpr68, Bcar3, Ybx1, Tmem164, Slc35b2, Ndufa2, Pla2g12a, Ffar2, Fmo1,
Cdc34, Slc13a3, Emc8, Sncaip, Mad2l2, Slc35f3, Slc39a7, Cpz, Per2, Pcbp1, Park7, Sema3c, Lrp3, Suclg1, Kctd2, Ttl, Klhdc7a, Cflar, Sox9, Myo1e, Cspg4, Ephx1, Tor1aip2, Man2b2, Ptges,
Ctdnep1, Pim3, Lpar1, G6pc3, Prss23, Epas1, Lmod1, Dock1, Serpine2, Wbp11, Ttc38, Cln5, Lzts2, Azin2, Gstt1, Lamtor1, Fads1, Sdcbp, Ctnna1, Tmem205, Tmem59, Slc25a1, Slc25a4, Lrp5, Fbxo44,
Meak7, Spon1, Lpp, Mrps34, Atp5me, Sesn3, Pole4, Sat2, Lamp2, Rorc, Zfyve21, Npr3, Mif, Mov10, Rnpepl1, Akt1s1, Csnk1d, Myo18a, Npepl1, Tram2, Igfbp6, Ndufa1, Ano6, Atp1a1, Tyrp1,
Ccdc141, Ctsz, Hpse, Hadh, Eci1, Serpinh1, Rhbdd1, Acy3, Wnk4, Ormdl3, Chchd10, Mtnr1b, Ttc23, Macrod1, Gnao1, Ptp4a1, Plekha7, Pgpep1, Scarb1, Hsd3b7, Fam117a, Wipf3, Pik3cb, Fbn1, Unc119b,
Ndufa3, Nucb1, Serp1, Pmel, Aamdc, Cyb5r3, Acsl6, Sgsm2, Maea, Slk, Tfdp2, Vegfa, Lims2, Itgb5, Itga3, Rbms2, Mme, Trim56, Iqsec1, Igfbp4, Tmem9, Prdm16, Larp1b, Slc44a3, Gatd3a,
Rpl24, Manba, Arl6ip1, Txnrd1, Slc2a10, Hs1bp3, Sh3bgr, Camsap3, Stxbp2, Map3k21, Fndc3b, Pcsk5, Nipsnap2, Ppfibp2, Slc2a1, Rab5c, Hint2, Nrbp2, Slc24a5, Gpr4, Lmx1b, Tgfa, Ackr3, Maob, Atp5pd,
Tmem160, Mapre1, Chmp4b, Hdlbp, Arsk, Asah2, Fbxo36, Rbms1, L3mbtl3, Rapgef3, Acadl, Sgms1, Cd99l2, Fam107b, Sugct, Pigq, Arhgdia, Gga1, Hexa, Slc30a5, Col8a2, Tef, Rbm47, Pcca, Vegfb,
Ndufb11, pc, Ston1, Sytl3, Anxa7, Ptpn6, Pbxip1, Actn3, Ppp1r37, Trib1, Echdc2, Pigs, Efemp2, Bod1, Ndufa11, Tyr, Rilpl1, Adamtsl4, Alx4, Atp5f1d, Pdlim2, Nedd9, Slc25a20, Ca12, Inpp5k,
Bltp2, Ggact, Cib1, Sphk2, Ahcyl2, Lhx2, Atp6v0a1, Eif4ebp2, Hid1, Tpp1
